Gene list: Pentoxifylline_HepG2/C3A
Species: Homo sapiens
Database: Harmonizome dataset Tahoe Therapeutics Tahoe 100M Perturbation Atlas
Description: Pentoxifylline perturbation in HepG2/C3A cell line (Tahoe Therapeutics)
Set type: drug perturbation
Association: gene-drug perturbation associations by differential expression of gene following drug perturbation
Measurement: gene expression by RNA-seq

Increased expression (100):
SERPINE1, C3, ARHGAP9, GPAM, FTH1, MRTFA, LOC112694756, SDC4, TGFBR2, ARHGEF18, BCL2L1, FOXO1, MYH9, ICAM1, PRAG1, ABTB3, DLC1, FZD5, SYNJ2, MKI67, TF, NRIP1, RNF11, YAP1, CFB,
TGOLN2, LUZP1, SMAD7, DCBLD1, CYP24A1, LMCD1, PLAC8, COL7A1, TPX2, CRLS1, ABCA1, NPTN, MED15, ARHGAP5, PPP6R1, HEG1, TAPT1, PTPN12, SCAF8, RBPMS, PLCXD1, RAD23B, CCN2, FBLIM1, FURIN,
SMURF1, ETV4, CASC3, SRF, RELL1, UQCC1, PSMF1, WDR43, TMEM41B, VCL, MARCHF3, PELO, EEF1G, KLHL21, MAP4K4, DPP4, CD68, PGAM4, LRRC59, STAM2, MT1X, TGFBI, COLGALT1, MBD6, PGM1,
APOB, FGA, HSPG2, ZBTB17, PLXNB2, CPEB4, TNFRSF21, JAG1, IL4R, AGFG2, C1D, TBC1D22B, SEC16A, SMTN, PRRC2B, EEF1A1, ASGR2, LUC7L2, TMEM37, RCL1, PRPF8, RRAS2, EIF4B, DCUN1D3, FLNA

Decreased expression (100):
IGF2 EHBP1 AKAP12 PLCB1 SERPINA3 GPC6 ASPH GBE1 PLOD2 RERE GMDS FNDC3B ATXN1 TPT1 ENO1 GAPDH ZBTB20 IGFBP1 MAGI2 LRMDA SERPINA1 ERRFI1 MAML2 FMNL2 PARD3
HSP90AA1 TIMP1 FTL HSP90B1 DSPP NDRG1 RPS6 HSP90AB1 APOA2 ROBO1 ZMYND8 DTNA RPS8 EXT1 GK SAMD4A PEG3 ITGA2 DDIT4 SCD AGAP1 SLC38A2 DST RPL37A NPAS2
P4HA1 HIVEP2 CP ROCK2 PTTG1IP RNF213 SPTBN1 RALGAPA2 SOX5 ACSL4 ATP10A RPL11 AHSG MBNL2 INTS6 NAP1L1 TM4SF1 RUNX1 MARCKS PABPC1 SOS1 TRIO DSCAM EIF4G3 APLP2
ARFGEF3 ITGB1 PTPRK EIF2AK2 PLIN2 TFPI HNRNPA2B1 PTK2 KIAA1217 NEDD9 HSPD1 APOA1 MKLN1 GOLGA4 KDM3A FRMD5 STAT1 ITPR2 TMSB10 SPAG9 CMIP ERO1A TBC1D8 ZFAND3 FAM135A
